Organism: Homo sapiens
Source: Enrichr library RNAseq Automatic GEO Signatures Human
Set type: genes differentially expressed between conditions of a GEO RNA-seq study

Up-regulated or higher (250):
GLB1 H2AC18 C3orf52 SERPINH1 COL5A2 CLU ZMIZ2 BCAT2 AP3B2 SLAMF7 CARM1 MARCHF4 NFIX IMPDH1P10 AL513122.2 LRP5 TMEM145 NFE2L1 AMOTL2 TGIF2 MOB3B PEDS1-UBE2V1 HABP2 PLBD2 PITPNM3
RP11-2C24.9 STK40 COLGALT1 CIC PML MMP9 SIRPA SYNGR3 SERPING1 TRIM8 SERPINE2 SLC36A1 TRIO DKK1 MYC ADAMTS1 CREB3L1 TTYH3 SMG1P4 SPARC TRAM2 TMEM86B IFI6 COL5A1 PLXNB2
TNS3 SH3BP5L DIRC3 MMP2 FBN1 GDF6 PTHLH PXDN ANKDD1A THBS1 PRSS53 DCBLD1 CAPN6 GRN ZNF512B MMP19 ACSBG1 DOCK2 CD74 MAP1S ZBTB47 MLXIP RARA EPHB2 ADAM19
NRBP1 DENND4B COL6A1 HSPG2 VGF PLXNA1 CHURC1-FNTB SEC16B RNF44 IFI27 LRP1 MICOS10-NBL1 LGALS3BP SLC9A1 TGFBI SLC15A1 RP11-468E2.2 SPRYD3 LIMD2 CNTNAP1 ITGB1P1 ASIC1 L1CAM FMNL3 QSOX1
COL1A1 SGK1 TNIP3 FAT1 MYH11 SYDE1 COL4A2 ANKRD13B HSPA1B CRIM1 SLC43A3 SH3PXD2B APOL3 HCFC1 ITGA5 SMPD1 COL27A1 AXL EHD1 ROBO4 GDPD5 TIE1 GOLGA7B ERAP1 PMEPA1
PRMT2IP CDC42EP1 RUMY4 MRTFA LOXL4 LMBR1L TMEM132A EXTL3 SMAD7 EBI3 CCBE1 SF3A1 ADAMTS7 TRAF1 SYP TADA2B HLA-B GFRA1 FLG POLR1G CCNJL CDH2 SEMA7A LRRC61 PLCG1
RIMBP3B POM121 FHOD1 GALNT2 IL32 DYSF RP1-130H16.18 RERE CTD-2192J16.22 ARID1A TRIM16 SERPINE1 LIMS3 LAMC2 PLAGL2 FLNC LTBP2 AOC2 LY6G5B ATP8B2 JPH2 HIPK2 XXBAC-BPG246D15.9 ANXA8L1 EGFR
RPL12P14 P2RX5 COL6A2 COL4A1 IPO13 LRRC8A OSCAR HECW1 RGPD6 SLC6A13 NFKB2 SLC25A22 ZSWIM4 RP11-958N24.1 FMC1-LUC7L2 HIVEP3 CGB2 TNFRSF6B PPAN-P2RY11 CLDN4 FRMPD3 HMGA2 SPNS1 CX3CL1 WNT7B
HERC3 CARD16 AC027682.1 RP11-512M8.5 REXO1 NCOR2 MAN2A2 CGN PRRC2C MCRIP1 RGPD2 CARD10 FASN SULT1A3 FGF1 DTX3 PKIA CCRL2 GALNT14 EPHA2 BMP1 HLA-A TMEM198 TNC TNS1
PTPRF RASA4B ZNF169 MCAM SH3RF1 HSPA1A MFAP2 KSR1 CDH13 ASB2 PPRC1 RHBDF2 VANGL2 BST2 SLC1A6 P2RY6 NID1 AMIGO3 AGRN PIEZO1 MOV10 DVL3 SIPA1L3 LRP4 HLA-C

Down-regulated or lower (250):
ABHD14A-ACY1, AC004381.6, AC008522.1, AC009133.22, AC108463.2, AC127070.1, ADAM9, ADCY10P1, ADD3, AGPS, AGXT2, AL109923.1, ANKRD52, AREG, ARHGAP5, ARHGEF39, ARPC4-TTLL3, ASPM, ASS1, ATP13A3, BAZ1A, BBS10, BDP1, BMP2K, BRCA1,
C12orf57, C19orf33, C1QL1, C21orf91, CAB39, CALD1, CAND1, CAVIN3, CCNE2, CDC27, CDC50A, CDK1, CENPF, CEP57, CHPT1, CHST1, CHSY3, CLDN12, CLGN, CMPK1, CRIP3, CRYZ, CTD-3138B18.4, CTDSPL, CTR9,
CXCL8, DBI, DCLRE1A, DDT, DDX60, DEK, DEPDC1, DEPTOR, DGKH, DIS3, DNAJC15, DOCK11, EBPL, EEF1B2, EPAS1, EREG, ESCO2, EXOC5, FAM217B, FAM86EP, FAM91A1, FER, FERMT2, FNBP1L, FPGT,
G3BP2, GABPA, GABRP, GFPT1, GGCT, GNB4, GNG11, GOLPH3L, GOLT1B, GPR180, GPR75-ASB3, GSKIP, H1-10, H2AJ, HHIPL2, HOMER3, HSD17B11, HSPA13, HSPE1-MOB4, HYCC2, ID1, ID4, IFIT1, IFT80, IGFBP3,
IL1B, IL1RAP, IL24, IL6ST, IMPA1, IPMK, KIF15, KIF5B, KNL1, LCN2, LDHA, LGALS3, LIG4, LIPA, LIPT2, LMO7, LUM, LYSMD3, MAGT1, MARCHF7, MFSD6, MIS12, MIS18BP1, MMAB, MRPL33,
MRPL50, MT-ND4L, MT1E, NAMPTP1, NDUFAF8, NEURL1B, NICOL1, NIT1, NOX5, NPAT, NPR3, NRIP1, NRIP2, NUDT12, OASL, ODAPH, OGFRL1, PAQR5, PET100, PHF6, PIK3C2A, PLA2G4B, PNRC1, PPIP5K2, PRKAA1,
PRPF40A, PSMC1P1, PTP4A1, PYROXD1, RAB32, RANBP2, RDH11, RECQL, RETREG1, RGPD5, RND3, ROCK1, RP11-162P23.2, RP11-196G11.1, RP11-231C14.4, RP11-407N17.3, RP11-572P18.1, RP11-603B24.2, RP11-619A10.1, RP5-864K19.6, RPL41P2, RPS3A, RTEL1-TNFRSF6B, RUMY3, SAMD9,
SAPCD2, SCART1, SCD, SCX, SCYL2, SDHB, SEC22C, SELENOF, SERPINB7, SETD7, SGK3, SGO2, SH3BGR, SKIC3, SLC16A6, SLC16A7, SLC29A2, SLC35A3, SLC37A2, SLC39A10, SLC7A11, SLPI, SLX1B, SMC4, SMCHD1,
SMIM11B, SMIM14, SNTA1, SNURF, SNX25P1, STAG2, STT3B, SUCLA2, SULT1A4, SWI5, SYT5, TAF12, TAF9B, TEN1-CDK3, TESMIN, TFPI2, TFRC, THBD, TM4SF19-DYNLT2B, TMED9, TMEM160, TMF1, TMOD1, TP53I11, TRAPPC5,
TRIQK, TTK, TUBA8, TWF1, UACA, UBE2S, UEVLD, UHMK1, USO1, USP34, WSB2, ZBTB6, ZDHHC21, ZFP37, ZFYVE16, ZHX1-C8orf76, ZNF148, ZNF223, ZNF490, ZNF525, ZNF625-ZNF20, ZNF709, ZNF770, ZNF84, ZZZ3

Set: Altered Hsa Circ 0000839 Papillary Thyroid GSE160796 1
Study: GSE160796
